Gene list: Up-regulated Soluble Proteins In Cerebellum Of 5 Wk R6/2 Mice PXD004973
Species: Mus musculus
Database: Enrichr library HDSigDB Mouse 2021
Set type: gene signatures collected for Huntington's disease research
Resource: https://www.hdinhd.org/

Genes (52):
- Smyd3 (SET and MYND domain containing 3)
- Vangl1 (VANGL planar cell polarity 1)
- Nexmif (neurite extension and migration factor)
- Map1lc3b (microtubule-associated protein 1 light chain 3 beta)
- Dapk1 (death associated protein kinase 1)
- Scyl3 (SCY1-like 3 (S. cerevisiae))
- Alg14 (asparagine-linked glycosylation 14)
- Gtpbp1 (GTP binding protein 1)
- Tcf12 (transcription factor 12)
- L2hgdh (L-2-hydroxyglutarate dehydrogenase)
- H2ac13 (H2A clustered histone 13)
- Slc25a13 (solute carrier family 25 (mitochondrial carrier, adenine nucleotide translocator), member 13)
- Actg1 (actin, gamma, cytoplasmic 1)
- mt-Co2 (cytochrome c oxidase II, mitochondrial)
- Pcdhga12 (protocadherin gamma subfamily A, 12)
- Slc35a1 (solute carrier family 35 (CMP-sialic acid transporter), member 1)
- Dpy30 (dpy-30, histone methyltransferase complex regulatory subunit)
- Myl6 (myosin, light polypeptide 6, alkali, smooth muscle and non-muscle)
- Tmf1 (TATA element modulatory factor 1)
- Mipep (mitochondrial intermediate peptidase)
- Smc1b (structural maintenance of chromosomes 1B)
- Socs6 (suppressor of cytokine signaling 6)
- Nmd3 (NMD3 ribosome export adaptor)
- Pank1 (pantothenate kinase 1)
- Carmil1 (capping protein regulator and myosin 1 linker 1)
- Mapk11 (mitogen-activated protein kinase 11)
- Gemin5 (gem nuclear organelle associated protein 5)
- Ociad1 (OCIA domain containing 1)
- mt-Nd4 (NADH dehydrogenase 4, mitochondrial)
- Peli1 (pellino 1)
- Itih2 (inter-alpha trypsin inhibitor, heavy chain 2)
- Pi4k2b (phosphatidylinositol 4-kinase type 2 beta)
- Mtss2 (MTSS I-BAR domain containing 2)
- Bmp6 (bone morphogenetic protein 6)
- Edem2 (ER degradation enhancer, mannosidase alpha-like 2)
- Dusp14 (dual specificity phosphatase 14)
- Tmeff2 (transmembrane protein with EGF-like and two follistatin-like domains 2)
- Kyat1 (kynurenine aminotransferase 1)
- H2ac4 (H2A clustered histone 4)
- H2ac22 (H2A clustered histone 22)
- H2ac23 (H2A clustered histone 23)
- Zfpm2 (zinc finger protein, multitype 2)
- Spindoc (spindlin interactor and repressor of chromatin binding)
- Exosc5 (exosome component 5)
- Zc3h7a (zinc finger CCCH type containing 7 A)
- H2ac12 (H2A clustered histone 12)
- Usp12 (ubiquitin specific peptidase 12)
- Rbm26 (RNA binding motif protein 26)
- Slitrk1 (SLIT and NTRK-like family, member 1)
- Dalrd3 (DALR anticodon binding domain containing 3)
- Them4 (thioesterase superfamily member 4)
- Itih5 (inter-alpha-trypsin inhibitor, heavy chain 5)
